CPC020 PC3 6H-BRD-K50234570-10.0
Homo sapiens, Enrichr library LINCS L1000 Chem Pert

Set type: genes differentially expressed after treatment with a drug or compound
Resource: https://clue.io/

Up-regulated or higher (102):
- ADAP1 (ArfGAP with dual PH domains 1)
- ADCY2 (adenylate cyclase 2)
- ADH5 (alcohol dehydrogenase 5 (class III), chi polypeptide)
- AKAP8L (A-kinase anchoring protein 8 like)
- ALDH1A3 (aldehyde dehydrogenase 1 family member A3)
- ALDOB (aldolase, fructose-bisphosphate B)
- AMT (aminomethyltransferase)
- AMZ2 (archaelysin family metallopeptidase 2)
- ANKRD12 (ankyrin repeat domain 12)
- ANP32A (acidic nuclear phosphoprotein 32 family member A)
- AP2S1 (adaptor related protein complex 2 subunit sigma 1)
- APEH (acylaminoacyl-peptide hydrolase)
- APOE (apolipoprotein E)
- ARID1A (AT-rich interaction domain 1A)
- ASRGL1 (asparaginase and isoaspartyl peptidase 1)
- ATP6V1E1 (ATPase H+ transporting V1 subunit E1)
- AZGP1P1 (AZGP1 pseudogene 1)
- BBX (BBX high mobility group box domain containing)
- BSPRY (B-box and SPRY domain containing)
- C11ORF48
- C2CD5 (C2 calcium dependent domain containing 5)
- C5 (complement C5)
- CACYBP (calcyclin binding protein)
- CAPN1 (calpain 1)
- CASKIN2 (CASK interacting protein 2)
- CCL25 (C-C motif chemokine ligand 25)
- CCR3 (C-C motif chemokine receptor 3)
- CD81 (CD81 molecule)
- CDADC1 (cytidine and dCMP deaminase domain containing 1)
- CDH3 (cadherin 3)
- CDHR1 (cadherin related family member 1)
- CEP76 (centrosomal protein 76)
- CHRDL1 (chordin like 1)
- CLN3 (CLN3 lysosomal/endosomal transmembrane protein, battenin)
- CNTN1 (contactin 1)
- CROCC (ciliary rootlet coiled-coil, rootletin)
- CRY2 (cryptochrome circadian regulator 2)
- CTF1 (cardiotrophin 1)
- DAP (death associated protein)
- DCAF10 (DDB1 and CUL4 associated factor 10)
- DGCR11 (DiGeorge syndrome critical region gene 11)
- DICER1 (dicer 1, ribonuclease III)
- DOCK6 (dedicator of cytokinesis 6)
- EDA (ectodysplasin A)
- EP300 (EP300 lysine acetyltransferase)
- EPOR (erythropoietin receptor)
- ERG (ETS transcription factor ERG)
- ERLIN1 (ER lipid raft associated 1)
- FAM131B (family with sequence similarity 131 member B)
- FAM234B (family with sequence similarity 234 member B)
- FOXC2 (forkhead box C2)
- FOXJ2 (forkhead box J2)
- GAPDH (glyceraldehyde-3-phosphate dehydrogenase)
- GRID2 (glutamate ionotropic receptor delta type subunit 2)
- GYG2 (glycogenin 2)
- HERC6 (HECT and RLD domain containing E3 ubiquitin protein ligase family member 6)
- HNF4G (hepatocyte nuclear factor 4 gamma)
- HOMER2 (homer scaffold protein 2)
- HRC (histidine rich calcium binding protein)
- HSP90B1 (heat shock protein 90 beta family member 1)
- HSPH1 (heat shock protein family H (Hsp110) member 1)
- IFI44L (interferon induced protein 44 like)
- IGHM (immunoglobulin heavy constant mu)
- IL17RC (interleukin 17 receptor C)
- ISYNA1 (inositol-3-phosphate synthase 1)
- JUN (Jun proto-oncogene, AP-1 transcription factor subunit)
- LAP3 (leucine aminopeptidase 3)
- LOXL1 (lysyl oxidase like 1)
- MAIP1 (matrix AAA peptidase interacting protein 1)
- MAP3K7CL (MAP3K7 C-terminal like)
- MELK (maternal embryonic leucine zipper kinase)
- MNAT1 (MNAT1 component of CDK activating kinase)
- MPC2 (mitochondrial pyruvate carrier 2)
- MPIG6B (megakaryocyte and platelet inhibitory receptor G6b)
- NOTCH1 (notch receptor 1)
- NPEPL1 (aminopeptidase like 1)
- NREP (neuronal regeneration related protein)
- PAN2 (poly(A) specific ribonuclease subunit PAN2)
- PHGDH (phosphoglycerate dehydrogenase)
- PKLR (pyruvate kinase L/R)
- POLD4 (DNA polymerase delta 4, accessory subunit)
- PTBP2 (polypyrimidine tract binding protein 2)
- PTK2B (protein tyrosine kinase 2 beta)
- PTMA (prothymosin alpha)
- REEP4 (receptor accessory protein 4)
- REG1CP (regenerating family member 1 gamma, pseudogene)
- RITA1 (RBPJ interacting and tubulin associated 1)
- SLC27A3 (solute carrier family 27 member 3)
- SMC1A (structural maintenance of chromosomes 1A)
- SNCA (synuclein alpha)
- SOX11 (SRY-box transcription factor 11)
- STIMATE (STIM activating enhancer)
- TGFB2 (transforming growth factor beta 2)
- TJAP1 (tight junction associated protein 1)
- TMEM258 (transmembrane protein 258)
- TOR4A (torsin family 4 member A)
- UBE2C (ubiquitin conjugating enzyme E2 C)
- UBQLN2 (ubiquilin 2)
- VWA7 (von Willebrand factor A domain containing 7)
- ZNF512B (zinc finger protein 512B)
- ZNF586 (zinc finger protein 586)
- ZWILCH (zwilch kinetochore protein)

Down-regulated or lower (77):
ACSBG1, ADAMTS7, ADGRL4, ADK, ALDH7A1, ALPL, ANAPC5, API5, ARID5B, ASMT, ATF1, ATF4, ATP2B1, ATP8B2, B4GALT4, BDH2, BHLHE40, CA4, CALU, CD3E, CD63, CDH17, CDKN2D, CHD8, CHN2,
CHRNG, CNOT7, COPB2, COPE, COPS7B, COPS8, CPOX, CSGALNACT2, CTTN, DDR2, DLEC1, DYRK1B, EN2, EPB41L2, FERMT2, GOLPH3L, GPR161, HDAC6, HLA-DMA, HNRNPH3, HTR3A, ITGA2B, ITPK1, KCNK7, KLHL20,
LINC01565, LPGAT1, MTCL1, MTERF3, NRAS, NUS1P3, OR2W1, POP4, PTPRA, RAB4A, RECK, SH3BP5, SHTN1, SKIC2, SPAG7, STAT5B, TAF6, TARBP1, TEX264, TMCO1, TMEM106C, TP53BP1, YRDC, ZSCAN12, ZSCAN16,
ZYX, ZZEF1
